Organism: Homo sapiens
Source: Harmonizome dataset LINCS L1000 CMAP Signatures of Differentially Expressed Genes for Small Molecules
Set type: small molecule perturbation
Association: gene-small molecule associations by differential expression of gene following small molecule perturbation
Measurement: gene expression by L1000 assay

Increased expression (149):
AHR, TST, ACBD3, IGBP1, CCPG1, RHOF, PCCA, BZW2, JCHAIN, DEFB1, PDK4, BAZ2B, S100P, MAGED2, DYNLT3, PLCB4, ERBB3, VIM, ERBB2, GLRX, HBP1, CITED2, TMEM59, PELI2, LYZ,
OAS1, IFI6, GOLGA8B, LCN2, FAM50A, DDX3Y, FBP1, ANKRD10, ATP2B1, CELF2, GRN, SEMA3C, SIK1, NRIP1, YPEL5, GRAMD2B, FXYD3, CPM, ZMYND8, H2AC6, TMC5, IGKC, AMIGO2, CD55, ABCC3,
IRS2, CD24, REG1A, GSDMB, SFXN3, AGR2, CAMK2N1, DNAJC12, SULT1C2, CDKN1C, SPINK1, CLPX, OPHN1, APOD, HLA-E, STXBP1, LGALS3BP, RAP1GAP, GCNT3, TRIM8, EDN1, EDN3, TOX3, ACKR3, CAPG,
GCC2, IGKV1-5, MEIS1, PBX1, CFTR, MVP, MUC13, KCNK1, TUBA1A, ISG20, HMGCS1, MFAP5, TFF1, PAX8, WFDC2, TFF3, ABCG1, FXYD2, TSPAN8, IDS, ANKRD36B, DNAJB2, CTSA, ANXA4, PDZK1IP1,
SMPDL3A, GOLGA8A, 1060P11.3, ALDOC, GNB5, DNM1, BACE2, QPRT, NUPR1, BTBD3, MGLL, DAB2, PBXIP1, LRP10, LGALS3, PROM1, LDLR, LY75, IFI44L, FCGBP, CCNG2, LINC00342, CFB, SPINT2, TNFSF10,
H2AC25, RETREG1, GSN, PINK1, MTMR11, ZDHHC11, FOXO4, ORAI3, FBLN2, ASS1, CEBPA, SGK1, STOM, MINDY1, IFI27, BASP1, MAFF, OLFM4, FBLN1, EFNA1, WDR45, SLC19A2, KRT18, BST2

Decreased expression (137):
- ASF1B (anti-silencing function 1B histone chaperone)
- ASPM (assembly factor for spindle microtubules)
- ATAD2 (ATPase family AAA domain containing 2)
- AUTS2 (activator of transcription and developmental regulator AUTS2)
- BIRC5 (baculoviral IAP repeat containing 5)
- BRCA1 (BRCA1 DNA repair associated)
- BUB1 (BUB1 mitotic checkpoint serine/threonine kinase)
- C6orf62 (chromosome 6 open reading frame 62)
- CAV1 (caveolin 1)
- CCDC86 (coiled-coil domain containing 86)
- CCNA2 (cyclin A2)
- CCNF (cyclin F)
- CDC20 (cell division cycle 20)
- CDC25A (cell division cycle 25A)
- CDC42 (cell division cycle 42)
- CDC45 (cell division cycle 45)
- CDC6 (cell division cycle 6)
- CDCA3 (cell division cycle associated 3)
- CDCA4 (cell division cycle associated 4)
- CDCA8 (cell division cycle associated 8)
- CDK1 (cyclin dependent kinase 1)
- CDKN3 (cyclin dependent kinase inhibitor 3)
- CDT1 (chromatin licensing and DNA replication factor 1)
- CENPA (centromere protein A)
- CENPF (centromere protein F)
- CENPN (centromere protein N)
- CENPU (centromere protein U)
- CEP55 (centrosomal protein 55)
- CHEK2 (checkpoint kinase 2)
- CKS2 (CDC28 protein kinase regulatory subunit 2)
- COPS7A (COP9 signalosome subunit 7A)
- CSE1L (chromosome segregation 1 like)
- CTNNAL1 (catenin alpha like 1)
- DDX39A (DExD-box helicase 39A)
- DLGAP5 (DLG associated protein 5)
- DNAJC9 (DnaJ heat shock protein family (Hsp40) member C9)
- DONSON (DNA replication fork stabilization factor DONSON)
- DPYSL3 (dihydropyrimidinase like 3)
- DTL (denticleless E3 ubiquitin protein ligase adapter)
- EFEMP1 (EGF-like fibulin extracellular matrix protein 1)
- EIF5 (eukaryotic translation initiation factor 5)
- ELAVL1 (ELAV like RNA binding protein 1)
- ENPP2 (ectonucleotide pyrophosphatase/phosphodiesterase 2)
- FABP5 (fatty acid binding protein 5)
- FEN1 (flap structure-specific endonuclease 1)
- FKBP5 (FKBP prolyl isomerase 5)
- FOXM1 (forkhead box M1)
- GINS1 (GINS complex subunit 1)
- GINS2 (GINS complex subunit 2)
- GPR37 (G protein-coupled receptor 37)
- GRWD1 (glutamate rich WD repeat containing 1)
- H2AX (H2A.X variant histone)
- HAT1 (histone acetyltransferase 1)
- HMGB2 (high mobility group box 2)
- HMMR (hyaluronan mediated motility receptor)
- HPRT1 (hypoxanthine phosphoribosyltransferase 1)
- IFRD2 (interferon related developmental regulator 2)
- KCTD12 (potassium channel tetramerization domain containing 12)
- KIF14 (kinesin family member 14)
- KIF15 (kinesin family member 15)
- KIF18B (kinesin family member 18B)
- KIF20A (kinesin family member 20A)
- KPNA2 (karyopherin subunit alpha 2)
- LIG1 (DNA ligase 1)
- LSM5 (LSM5 homolog, U6 small nuclear RNA and mRNA degradation associated)
- MAD2L1 (mitotic arrest deficient 2 like 1)
- MCM10 (minichromosome maintenance 10 replication initiation factor)
- MCM2 (minichromosome maintenance complex component 2)
- MCM3 (minichromosome maintenance complex component 3)
- MCM4 (minichromosome maintenance complex component 4)
- MCM5 (minichromosome maintenance complex component 5)
- MCM6 (minichromosome maintenance complex component 6)
- MCM7 (minichromosome maintenance complex component 7)
- MELK (maternal embryonic leucine zipper kinase)
- MMP9 (matrix metallopeptidase 9)
- MSH6 (mutS homolog 6)
- NCAPG2 (non-SMC condensin II complex subunit G2)
- NEK2 (NIMA related kinase 2)
- NIBAN1 (niban apoptosis regulator 1)
- NKX3-1 (NK3 homeobox 1)
- NUDT1 (nudix hydrolase 1)
- NUSAP1 (nucleolar and spindle associated protein 1)
- ODC1 (ornithine decarboxylase 1)
- OIP5 (Opa interacting protein 5)
- P2RX5 (purinergic receptor P2X 5)
- PAICS (phosphoribosylaminoimidazole carboxylase and phosphoribosylaminoimidazolesuccinocarboxamide synthase)
- PARP2 (poly(ADP-ribose) polymerase 2)
- PAX5 (paired box 5)
- PBK (PDZ binding kinase)
- PCLAF (PCNA clamp associated factor)
- PDLIM1 (PDZ and LIM domain 1)
- PFN2 (profilin 2)
- PLK1 (polo like kinase 1)
- POLA2 (DNA polymerase alpha 2, accessory subunit)
- POLD1 (DNA polymerase delta 1, catalytic subunit)
- POLD2 (DNA polymerase delta 2, accessory subunit)
- POLE2 (DNA polymerase epsilon 2, accessory subunit)
- POLE3 (DNA polymerase epsilon 3, accessory subunit)
- PRC1 (protein regulator of cytokinesis 1)
- PSME3 (proteasome activator subunit 3)
- PTTG1 (PTTG1 regulator of sister chromatid separation, securin)
- RFC2 (replication factor C subunit 2)
- RFC3 (replication factor C subunit 3)
- RFC4 (replication factor C subunit 4)
- RGS4 (regulator of G protein signaling 4)
- RNASEH2A (ribonuclease H2 subunit A)
- RPA3 (replication protein A3)
- RRM1 (ribonucleotide reductase catalytic subunit M1)
- RRM2 (ribonucleotide reductase regulatory subunit M2)
- SERPINF1 (serpin family F member 1)
- SMC2 (structural maintenance of chromosomes 2)
- SNRNP25 (small nuclear ribonucleoprotein U11/U12 subunit 25)
- SPC25 (SPC25 component of NDC80 kinetochore complex)
- SRM (spermidine synthase)
- SRSF7 (serine and arginine rich splicing factor 7)
- STEAP3 (STEAP3 metalloreductase)
- STMN1 (stathmin 1)
- SUV39H1 (SUV39H1 histone lysine methyltransferase)
- TDO2 (tryptophan 2,3-dioxygenase)
- TIPIN (TIMELESS interacting protein)
- TK1 (thymidine kinase 1)
- TMPO (thymopoietin)
- TOP2A (DNA topoisomerase II alpha)
- TPRKB (TP53RK binding protein)
- TPX2 (TPX2 microtubule nucleation factor)
- TRIP13 (thyroid hormone receptor interactor 13)
- TTK (TTK protein kinase)
- TUBG1 (tubulin gamma 1)
- TYMS (thymidylate synthetase)
- UBE2C (ubiquitin conjugating enzyme E2 C)
- UBE2S (ubiquitin conjugating enzyme E2 S)
- UCHL5 (ubiquitin C-terminal hydrolase L5)
- USP13 (ubiquitin specific peptidase 13)
- VRK1 (VRK serine/threonine kinase 1)
- XIST (X inactive specific transcript)
- YKT6 (YKT6 vesicular SNARE protein)
- ZWINT (ZW10 interacting kinetochore protein)

Set: BRD-A13021932_BMS509744_HT29_24_h_10_um
